# Paroxetine

Organism: Homo sapiens
Source: Enrichr library LINCS L1000 Chem Pert Consensus Sigs
Set type: genes differentially expressed after treatment with a drug or compound
Resource: https://maayanlab.cloud/sigcom-lincs/#/Download

Up-regulated or higher (245):
ABLIM1, ACAT2, ACSL1, ACSL3, AFF1, AGTR1, AHNAK, AK4, ALCAM, ANXA1, AOX1, APOLD1, AQP1, AREG, ARID5B, ARMCX1, ASS1, BAG3, BBOX1, BBX, BCL6, BIRC3, BNIP3L, CAMLG, CAPN2,
CARHSP1, CBLB, CCDC6, CCNG2, CD163, CD36, CDKN1B, CDV3, CEBPB, CEBPD, CETN2, CFB, CFD, CHPT1, CHRDL1, CITED2, CNIH4, COBLL1, CPA3, CRBN, CRIP1, CRIP2, CRYBG1, CST6, CTDSPL,
CYP4B1, CYP51A1, DBI, DDIT4, DEFB1, DEPP1, DHCR24, DHCR7, DLG5, DNAJB9, DOK5, DRAM1, DUSP5, EBP, ECHDC3, ELOVL5, EMP2, ERG28, EZR, FABP4, FADS1, FADS2, FAM107A, FASN, FCN1,
FDFT1, FDPS, FERMT2, FKBP5, FOSL2, FOXN3, FOXO3, FPR1, FXYD2, GADD45B, GAS1, GLRX, GLUL, GNAI1, GNPDA1, GRAMD2B, HBP1, HEBP2, HECA, HERPUD1, HMGCR, HMGCS1, HS1BP3, HSD17B7, HSPA2,
IDI1, IFITM1, IFITM2, IFNGR1, IGF1R, IGF2BP2, IL6ST, IL7R, IMPA2, INSIG1, INSR, IRAK3, IRS2, ITGBL1, KBTBD11, KCTD3, KLF2, KLF6, KLF7, KLF9, KLHL24, KLK10, KLK6, KLK7, KRT23,
LCN2, LDLR, LEPR, LPIN1, LPL, LSS, LTF, LZTFL1, MAFB, MAOB, MAP4K4, MBNL1, MCL1, MGLL, MKNK2, MNDA, MPO, MSMO1, MYB, MYC, NAMPT, NCOA3, NEU1, NFIB, NFKBIA,
NNMT, NPC1, NPR3, NPTX2, NR2F2, NSDHL, OPTN, OSBPL11, OSER1, PDCD4, PDK4, PDZK1IP1, PELI1, PER1, PIK3IP1, PIP, PKP4, PLAAT3, PLAAT4, PLSCR4, PMAIP1, PNRC1, PPL, PRKCH, PROM1,
PRUNE2, PTGES, PTPN1, RAB29, RAB4A, RAP2A, RBM47, RBPMS, RGCC, RGS1, RHOB, RHOBTB3, RNF38, RRAGC, RRAGD, S100A10, S100A8, S100A9, SAP30, SC5D, SCD, SCGB2A2, SCNN1A, SDCBP, SERPINA1,
SERPINA3, SGK1, SLA, SLC16A7, SLC17A5, SLC19A2, SLC1A3, SLC31A2, SLC38A1, SLC38A2, SPARC, SPP1, SQLE, SREBF2, SRGN, SYBU, TACSTD2, TBC1D15, TBC1D8, TBL1X, TCEAL4, TFPI, TGFBR2, TGFBR3, THEMIS2,
TIPARP, TMEM243, TMT1A, TRIM29, TSC22D3, TTC39A, TXNIP, TYROBP, UBXN7, VCAN, VSIG4, WBP1L, WIPI1, ZBTB16, ZBTB18, ZFAND5, ZFP36, ZFP36L2, ZNF185, ZNF395

Down-regulated or lower (241):
IDO1, PDIA4, ALDH1A2, CXCL9, TMEM35A, FOXF2, SLC25A14, RANBP1, DDX10, EZH2, ANP32A, KCNJ2, APLP1, EED, PLAT, COL4A6, HOXB2, COL4A5, COL3A1, OLFML2A, TAGLN, SOCS2, NOP56, DUSP6, MSX1,
PLAU, BAMBI, ADAM19, SMTN, EDNRA, JCHAIN, BCHE, JAG1, ABCC5, RIMS3, NELL2, CHGB, PSMA4, CCL2, GCH1, NRN1, TRHDE, FASTKD1, RGS4, TCF4, GOLGA8H, BMP2, PCDH17, EFHD2, CCR5,
ANXA10, HOXB7, GCLM, NPTN, SCG5, GSTM3, GZMA, HSPA8, RPA2, NCAM1, RRBP1, GATA2, MYO10, HBEGF, GDF15, CCL8, TCL1A, CXADR, DRAP1, UPK1B, HES1, PNP, ECM1, DHRS11, BTG3,
STK17A, JUN, MAGEA12, P2RY14, ACADVL, CHAC1, GRIA2, POSTN, STX1A, TPD52, BEX1, DGCR8, PRKACB, GOT2, ZBED5, PRMT1, TUBB3, BAG2, CD19, LPXN, VPS45, PLXNB2, ID1, SERPINB2, FOSL1,
NES, MAGEA3, HSPH1, LGALS3BP, AK1, ODC1, PKP1, KRT7, FANCL, CPB1, OTUD3, PLK2, PLS3, MAF, LIF, PRKCZ, EFNB2, KRT6A, MPPED2, DCK, TIGAR, AMIGO2, CCNE2, DDX11, EGR2,
TUBB2B, EXT1, ITGAE, NIT1, RAB38, CADM1, ABCG2, HDAC1, CXCL8, XYLT1, CDC20, TGFB3, LRRN3, CCNE1, NME1, AP1S2, TUBB4B, KMO, ACADM, MLLT11, RNF128, GOLGA8A, NPTX1, DLX2, MMP9,
POP5, CD83, SMAD3, MAGEA6, MMP12, PRAME, NAT10, SPATA20, TMEM158, LGR5, EIF4G3, PMEPA1, RBFOX2, IER3, KRT16, GSDMB, E2F2, TMSB15A, TSPAN7, VDAC3, RASA1, ID3, PHLDA2, AHCYL2, CACNA1A,
SMURF2, FEZ1, TGFA, PTPRN2, HHEX, PTHLH, NPY, P2RX5, ABCA1, GNAS, NDP, WIF1, INHBE, IMPA1, NOP2, CCDC86, MARCKSL1, ALDH5A1, PKIA, FABP5, UGT2B17, COL7A1, SLC25A4, ARHGEF2, SCG2,
STIP1, CEACAM1, IL13RA2, CCND1, VEGFA, ACOT7, IER2, TIA1, ZWINT, CD38, NID2, FUS, KYNU, NAV3, UBE2S, GALC, ADAMDEC1, GPR18, CAPRIN2, ALDH1A1, NETO2, IGSF3, NLGN4X, ENO3, PTPN7,
PDLIM7, TBX3, PLAUR, IL6, SMAD7, BTBD3, KLF10, APOBEC3G, AIM2, DLC1, ABCG1, PTGS2, LCK, INA, PNMA8A, LAMA4
